Gene list: TAK-733_NCI-H1792
Species: Homo sapiens
Database: Harmonizome dataset Tahoe Therapeutics Tahoe 100M Perturbation Atlas
Description: TAK-733 perturbation in NCI-H1792 cell line (Tahoe Therapeutics)
Set type: drug perturbation
Association: gene-drug perturbation associations by differential expression of gene following drug perturbation
Measurement: gene expression by RNA-seq

Increased expression (100):
- SMAD3 (SMAD family member 3)
- VEGFA (vascular endothelial growth factor A)
- GRB10 (growth factor receptor bound protein 10)
- SOD2 (superoxide dismutase 2)
- MYH9 (myosin heavy chain 9)
- ABTB2 (ankyrin repeat and BTB domain containing 2)
- EEF2 (eukaryotic translation elongation factor 2)
- HIVEP2 (HIVEP zinc finger 2)
- MYC (MYC proto-oncogene, bHLH transcription factor)
- TIPARP (TCDD inducible poly(ADP-ribose) polymerase)
- HNRNPA1 (heterogeneous nuclear ribonucleoprotein A1)
- SHB (SH2 domain containing adaptor protein B)
- FAM20C (FAM20C golgi associated secretory pathway kinase)
- GPRC5A (G protein-coupled receptor class C group 5 member A)
- PABPC1 (poly(A) binding protein cytoplasmic 1)
- PLOD2 (procollagen-lysine,2-oxoglutarate 5-dioxygenase 2)
- ADAMTS14 (ADAM metallopeptidase with thrombospondin type 1 motif 14)
- PLEC (plectin)
- NAV2 (neuron navigator 2)
- HSPA8 (heat shock protein family A (Hsp70) member 8)
- NFE2L2 (NFE2 like bZIP transcription factor 2)
- HSP90AA1 (heat shock protein 90 alpha family class A member 1)
- KSR1 (kinase suppressor of ras 1)
- TBC1D8 (TBC1 domain family member 8)
- CYP1B1 (cytochrome P450 family 1 subfamily B member 1)
- SEPTIN9 (septin 9)
- RUNX1 (RUNX family transcription factor 1)
- BHLHE40 (basic helix-loop-helix family member e40)
- LOXL2 (lysyl oxidase like 2)
- CEP250 (centrosomal protein 250)
- SSH1 (slingshot protein phosphatase 1)
- GATA6 (GATA binding protein 6)
- TGM2 (transglutaminase 2)
- LOC112694756 (uncharaterized LOC112694756)
- IL1R1 (interleukin 1 receptor type 1)
- PHLDA1 (pleckstrin homology like domain family A member 1)
- RIPK4 (receptor interacting serine/threonine kinase 4)
- TRIO (trio Rho guanine nucleotide exchange factor)
- HIPK2 (homeodomain interacting protein kinase 2)
- LRMDA (leucine rich melanocyte differentiation associated)
- SLC7A2 (solute carrier family 7 member 2)
- NDRG1 (N-myc downstream regulated 1)
- CD109 (CD109 molecule)
- HUWE1 (HECT, UBA and WWE domain containing E3 ubiquitin protein ligase 1)
- NTN4 (netrin 4)
- TNIP1 (TNFAIP3 interacting protein 1)
- RPL3 (ribosomal protein L3)
- PLA2G4A (phospholipase A2 group IVA)
- MYO10 (myosin X)
- APLP2 (amyloid beta precursor like protein 2)
- EEF1A1 (eukaryotic translation elongation factor 1 alpha 1)
- BIRC3 (baculoviral IAP repeat containing 3)
- STC2 (stanniocalcin 2)
- ICAM1 (intercellular adhesion molecule 1)
- SFTPA2 (surfactant protein A2)
- INPP4B (inositol polyphosphate-4-phosphatase type II B)
- NPAS2 (neuronal PAS domain protein 2)
- E2F7 (E2F transcription factor 7)
- ARHGAP17 (Rho GTPase activating protein 17)
- MAD1L1 (mitotic arrest deficient 1 like 1)
- MB21D2 (Mab-21 domain containing 2)
- DYNC1H1 (dynein cytoplasmic 1 heavy chain 1)
- B2M (beta-2-microglobulin)
- GAREM1 (GRB2 associated regulator of MAPK1 subtype 1)
- APP (amyloid beta precursor protein)
- CACNA2D3 (calcium voltage-gated channel auxiliary subunit alpha2delta 3)
- FLNA (filamin A)
- IMMP2L (inner mitochondrial membrane peptidase subunit 2)
- SLC6A6 (solute carrier family 6 member 6)
- BACE2 (beta-secretase 2)
- LHFPL2 (LHFPL tetraspan subfamily member 2)
- ADAR (adenosine deaminase RNA specific)
- ANGPTL4 (angiopoietin like 4)
- SIPA1L2 (signal induced proliferation associated 1 like 2)
- CTSC (cathepsin C)
- SMAP2 (small ArfGAP2)
- ALDH1A3 (aldehyde dehydrogenase 1 family member A3)
- AHRR (aryl hydrocarbon receptor repressor)
- REL (REL proto-oncogene, NF-kB subunit)
- EFEMP1 (EGF-like fibulin extracellular matrix protein 1)
- GALNT2 (polypeptide N-acetylgalactosaminyltransferase 2)
- GPATCH2L (G-patch domain containing 2 like)
- DHRS3 (dehydrogenase/reductase 3)
- MGST1 (microsomal glutathione S-transferase 1)
- CNOT12 (CCR4-NOT transcription complex subunit 12)
- GALNT18 (polypeptide N-acetylgalactosaminyltransferase 18)
- INTS6 (integrator complex subunit 6)
- FOSL1 (FOS like 1, AP-1 transcription factor subunit)
- BNIP3L (BCL2 interacting protein 3 like)
- PPP1R15A (protein phosphatase 1 regulatory subunit 15A)
- NR3C1 (nuclear receptor subfamily 3 group C member 1)
- ARRDC3 (arrestin domain containing 3)
- HSP90AB1 (heat shock protein 90 alpha family class B member 1)
- MIPOL1 (mirror-image polydactyly 1)
- EIF4G2 (eukaryotic translation initiation factor 4 gamma 2)
- UPP1 (uridine phosphorylase 1)
- SND1 (staphylococcal nuclease and tudor domain containing 1)
- ALCAM (activated leukocyte cell adhesion molecule)
- EIF2AK2 (eukaryotic translation initiation factor 2 alpha kinase 2)
- NFE2L1 (NFE2 like bZIP transcription factor 1)

Decreased expression (100):
- TMSB10 (thymosin beta 10)
- PDE4D (phosphodiesterase 4D)
- CD55 (CD55 molecule (Cromer blood group))
- VIM (vimentin)
- NAMPT (nicotinamide phosphoribosyltransferase)
- PTPN12 (protein tyrosine phosphatase non-receptor type 12)
- HSPA5 (heat shock protein family A (Hsp70) member 5)
- CDH13 (cadherin 13)
- HMGA2 (high mobility group AT-hook 2)
- CXCL8 (C-X-C motif chemokine ligand 8)
- DPYD (dihydropyrimidine dehydrogenase)
- PTMA (prothymosin alpha)
- OSMR (oncostatin M receptor)
- JMJD1C (jumonji domain containing 1C)
- APBB2 (amyloid beta precursor protein binding family B member 2)
- GAPDH (glyceraldehyde-3-phosphate dehydrogenase)
- ARHGAP5 (Rho GTPase activating protein 5)
- SDK1 (sidekick cell adhesion molecule 1)
- PSD3 (pleckstrin and Sec7 domain containing 3)
- ZMYND8 (zinc finger MYND-type containing 8)
- HSP90B1 (heat shock protein 90 beta family member 1)
- AKAP13 (A-kinase anchoring protein 13)
- RAI14 (retinoic acid induced 14)
- RAP1B (RAP1B, member of RAS oncogene family)
- EFNA5 (ephrin A5)
- TFPI2 (tissue factor pathway inhibitor 2)
- SERPINE2 (serpin family E member 2)
- TIMP1 (TIMP metallopeptidase inhibitor 1)
- RPLP1 (ribosomal protein lateral stalk subunit P1)
- MTSS1 (MTSS I-BAR domain containing 1)
- S100A6 (S100 calcium binding protein A6)
- WSB1 (WD repeat and SOCS box containing 1)
- ELL2 (elongation factor for RNA polymerase II 2)
- GLCCI1 (glucocorticoid induced 1)
- FTL (ferritin light chain)
- KDM2A (lysine demethylase 2A)
- NUMB (NUMB endocytic adaptor protein)
- SCD (stearoyl-CoA desaturase)
- NPC1 (NPC intracellular cholesterol transporter 1)
- RABGEF1 (RAB guanine nucleotide exchange factor 1)
- LRRFIP1 (LRR binding FLII interacting protein 1)
- RBM39 (RNA binding motif protein 39)
- TPT1 (tumor protein, translationally-controlled 1)
- ABCA1 (ATP binding cassette subfamily A member 1)
- IER3 (immediate early response 3)
- TM4SF1 (transmembrane 4 L six family member 1)
- MT2A (metallothionein 2A)
- STC1 (stanniocalcin 1)
- PARD3 (par-3 family cell polarity regulator)
- VMP1 (vacuole membrane protein 1)
- CAMK1D (calcium/calmodulin dependent protein kinase ID)
- RPS6KA3 (ribosomal protein S6 kinase A3)
- USP34 (ubiquitin specific peptidase 34)
- RBMS3 (RNA binding motif single stranded interacting protein 3)
- SPRED2 (sprouty related EVH1 domain containing 2)
- RPS24 (ribosomal protein S24)
- IQGAP1 (IQ motif containing GTPase activating protein 1)
- PITPNC1 (phosphatidylinositol transfer protein cytoplasmic 1)
- RPS19 (ribosomal protein S19)
- LOX (lysyl oxidase)
- RALA (RAS like proto-oncogene A)
- BTG1 (BTG anti-proliferation factor 1)
- RICTOR (RPTOR independent companion of MTOR complex 2)
- HIF1A (hypoxia inducible factor 1 subunit alpha)
- SEMA3A (semaphorin 3A)
- GCC2 (GRIP and coiled-coil domain containing 2)
- FBXO11 (F-box protein 11)
- EIF1 (eukaryotic translation initiation factor 1)
- DDIT3 (DNA damage inducible transcript 3)
- ASH1L (ASH1 like histone lysine methyltransferase)
- ZEB2 (zinc finger E-box binding homeobox 2)
- OXR1 (oxidation resistance 1)
- RAB1A (RAB1A, member RAS oncogene family)
- AHNAK (AHNAK nucleoprotein)
- RPLP2 (ribosomal protein lateral stalk subunit P2)
- SRGAP1 (SLIT-ROBO Rho GTPase activating protein 1)
- BMERB1 (bMERB domain containing 1)
- MSRB3 (methionine sulfoxide reductase B3)
- FN1 (fibronectin 1)
- PRR16 (proline rich 16)
- KMT2E (lysine methyltransferase 2E (inactive))
- SMURF1 (SMAD specific E3 ubiquitin protein ligase 1)
- PRRX1 (paired related homeobox 1)
- RPL35A (ribosomal protein L35a)
- ANK3 (ankyrin 3)
- ELF2 (E74 like ETS transcription factor 2)
- TPST1 (tyrosylprotein sulfotransferase 1)
- TRPS1 (transcriptional repressor GATA binding 1)
- ANKRD28 (ankyrin repeat domain 28)
- TMEM165 (transmembrane protein 165)
- KDM3A (lysine demethylase 3A)
- SPAG9 (sperm associated antigen 9)
- SOS2 (SOS Ras/Rho guanine nucleotide exchange factor 2)
- RERE (arginine-glutamic acid dipeptide repeats)
- GNAS (GNAS complex locus)
- BTBD9 (BTB domain containing 9)
- BMPR2 (bone morphogenetic protein receptor type 2)
- GPC6 (glypican 6)
- ARID3B (AT-rich interaction domain 3B)
- ADAMTS6 (ADAM metallopeptidase with thrombospondin type 1 motif 6)
